Organism: Homo sapiens
Source: Harmonizome dataset NIBR DRUG-seq U2OS MoA Box Gene Expression Profiles
Set type: drug perturbation
Association: gene-drug perturbation associations by differential expression of gene following drug perturbation
Measurement: gene expression by RNA-seq

Increased expression (17):
BAIAP2L2, RPL18, GSDMD, COX8A, MOGS, RPS16, ROMO1, NDUFA9, RPL35A, COX5B, ATOX1, TIMM17B, RPS19, RPL41, EIF6, COMMD4, TMEM9

Decreased expression (8):
- GXYLT2 (glucoside xylosyltransferase 2)
- CCDC97 (coiled-coil domain containing 97)
- IFT20 (intraflagellar transport 20)
- HEMK2 (HemK methyltransferase 2, ETF1 glutamine and histone H4 lysine)
- ZC3H15 (zinc finger CCCH-type containing 15)
- RBPMS2 (RNA binding protein, mRNA processing factor 2)
- ATP11B (ATPase phospholipid transporting 11B (putative))
- CMTM3 (CKLF like MARVEL transmembrane domain containing 3)

Gene set: BD-41-DB55_0.1uM
Dose=0.1uM, Akt Inhibitor MK2206, AKT inhibitor;Protein Kinase B (PKB/Akt) Inhibitors targeting AKT1, AKT2, AKT3 (Novartis, 24964624)
Link: https://pubchem.ncbi.nlm.nih.gov/compound/24964624
